# PTBP3

Organism: Homo sapiens
Source: CM4AI KOLF21J CRISPRi Gene Perturbation Atlas, Harmonizome

Up-regulated genes (212):
GREM1, SIGLEC1, SRGN, SNAI2, GINS1, XKR3, NRBP2, DDX49, PSMC2, LOXL4, C3orf22, MROH2B, CFHR3, SPATC1L, AQP7, IGSF6, CASQ2, WT1, VSIG10, SPMIP3, GUCA1C, RFK, GC, PRR18, TAS2R43,
CHRM4, ABLIM3, ARX, B3GAT1, GJA10, NKIRAS1, PGA4, ZBED1, CTAGE9, GTF3C4, FTO, SMIM19, CCR4, DYSF, PFN4, AKT1, POLR2B, PRCC, SRD5A2, ANKRD1, HDC, TRPM1, ZC3HAV1L, CENPB, CAPN8,
TEX12, SIDT1, C1QTNF1, TGM1, NPIPB9, CFAP47, CHLSN, METTL5, CLDN34, PDE7B, SRL, PCDHGA7, ADAMTS10, REG1A, TTLL8, UXS1, HAPLN2, VNN1, CASP4, BTBD19, PDK4, DUSP13B, GJC2, LANCL3, CALML5,
PNMA8B, TMEM265, STING1, URAD, CDS1, ROBO4, ITGAM, TMIGD2, LAMP5, MORN5, CAPSL, CAPG, ACKR1, RTN4RL1, TDO2, MYOZ2, EPHB3, MCCD1, FGF18, EFCC1, SOWAHB, NUTM2B, SULT1B1, FGR, SOAT2,
WDHD1, PODXL, H3C3, CD28, NUP58, LOC124905976, KLHL30, GPRC5D, ZNF780B, FAM9C, BAHCC1, CC2D1A, OR9H1, JCHAIN, FIBIN, MYOC, GGA2, TRPC1, SOD3, DMRTA2, H2AZ2, CENPF, FEN1, NUTM2G, MLH1,
PDE3B, VTN, GPATCH1, SPDYC, RASA3, CD247, CNOT11, NOG, ANKRD60, SH2D4A, CFAP107, PLA2G2A, GAGE10, DDIAS, SNX20, GPR160, OR6J1, SLC15A5, PITX1, MEP1A, TMEM191B, RRP1, CD244, SPDYE11, LY86,
SLC9A2, ENTPD8, SPATA31G1, CIBAR2, PABPN1L, NEUROG3, KHDC3L, CRISPLD1, ANXA2R, C20orf204, RESP18, CD19, SPAAR, REELD1, SERPINA12, H3-5, SLC26A4, C19orf67, ANTXR2, ZNF726, AMTN, TMEM212, GH2, OR2J3, MUCL3,
NPY2R, SLC22A24, THBD, UTS2B, ORAI1, PPP1R27, CYP4X1, CTR9, RAB44, TOMM20, HTR4, GOLGA6L7, PRICKLE4, CALHM3, MIOX, FSHR, TSGA13, ODF4, ETV5, BHLHA9, SCNN1D, KCNK7, GOLGA6L4, TEX35, DMBX1,
KNG1, NXPH3, APBB1, EPGN, LRRC24, CMTM5, FGF21, MEFV, MAPK6, PABPC1L, CXCL14, EGR3
